Organism: Homo sapiens
Source: Harmonizome dataset Tahoe Therapeutics Tahoe 100M Perturbation Atlas
Set type: drug perturbation
Association: gene-drug perturbation associations by differential expression of gene following drug perturbation
Measurement: gene expression by RNA-seq

Increased expression (100):
GBE1, TRIO, CD55, FN1, ABL2, HERC4, NAMPT, ELL2, DYNC1H1, SPAG9, KYNU, ESYT2, GRAMD1B, CDH11, EEF2, MYOF, SPTBN1, PDE10A, AGTPBP1, CREB5, FNDC3A, HSPA8, SOD2, CDH13, ABLIM1,
TGFBR1, HSPA5, TM4SF1, ATP2B1, TXNRD1, DOCK4, ERRFI1, FNIP1, SMAD2, ZEB2, CRIM1, TNFAIP3, DGKD, CLTC, CD109, CANX, CD44, EZR, CXCL8, SAMD4A, PSD3, ASPH, USP9X, CTIF, PDLIM5,
ANXA1, RPL4, PLCB4, FLNB, ITPRID2, NBEAL1, HDLBP, USP34, ZC3H11A, PGK1, MYO10, HIVEP2, AKAP13, SPTAN1, NBAS, EPB41L3, EXT1, SMOC1, SLC2A3, MORF4L2, FNDC3B, LDHA, COL8A1, CREB3L2, COPA,
LAMA1, LIMCH1, PJA2, DNER, CHD1, LOC112694756, MGAT5, EEF1A1, CTNNA1, ERO1A, AHNAK, IQGAP1, GPRC5A, PDIA4, PALLD, CTBP2, RASSF8, FMNL2, SH3KBP1, KMT2C, LRRFIP1, BIRC6, CACNA2D3, NCAM1, ANO6

Decreased expression (100):
- VIM (vimentin)
- PTMA (prothymosin alpha)
- RPS12 (ribosomal protein S12)
- RPL37A (ribosomal protein L37a)
- RPLP1 (ribosomal protein lateral stalk subunit P1)
- TMSB10 (thymosin beta 10)
- RPL35A (ribosomal protein L35a)
- RPS6 (ribosomal protein S6)
- TPT1 (tumor protein, translationally-controlled 1)
- RPL31 (ribosomal protein L31)
- RPL26 (ribosomal protein L26)
- RPS8 (ribosomal protein S8)
- RPS3 (ribosomal protein S3)
- FTL (ferritin light chain)
- RPL9 (ribosomal protein L9)
- RPL13A (ribosomal protein L13a)
- IGFBP3 (insulin like growth factor binding protein 3)
- RPS27A (ribosomal protein S27a)
- RPS19 (ribosomal protein S19)
- NALF1 (NALCN channel auxiliary factor 1)
- CYP1B1 (cytochrome P450 family 1 subfamily B member 1)
- RPL12 (ribosomal protein L12)
- RPL23 (ribosomal protein L23)
- GAPDH (glyceraldehyde-3-phosphate dehydrogenase)
- RPS29 (ribosomal protein S29)
- RPS27 (ribosomal protein S27)
- RPS24 (ribosomal protein S24)
- COL5A2 (collagen type V alpha 2 chain)
- RPL36 (ribosomal protein L36)
- RPL36A (ribosomal protein L36a)
- RPLP2 (ribosomal protein lateral stalk subunit P2)
- SERPINE2 (serpin family E member 2)
- RPS25 (ribosomal protein S25)
- DPP10 (dipeptidyl peptidase like 10)
- RPS17 (ribosomal protein S17)
- VCL (vinculin)
- RPS14 (ribosomal protein S14)
- RPL11 (ribosomal protein L11)
- HSP90AA1 (heat shock protein 90 alpha family class A member 1)
- GNAS (GNAS complex locus)
- RPL7A (ribosomal protein L7a)
- HLA-A (major histocompatibility complex, class I, A)
- DOCK5 (dedicator of cytokinesis 5)
- RTN1 (reticulon 1)
- RPS23 (ribosomal protein S23)
- RPL37 (ribosomal protein L37)
- RPS13 (ribosomal protein S13)
- RPS16 (ribosomal protein S16)
- AKAP12 (A-kinase anchoring protein 12)
- RPL19 (ribosomal protein L19)
- CALM1 (calmodulin 1)
- MT2A (metallothionein 2A)
- HLA-B (major histocompatibility complex, class I, B)
- SEMA3A (semaphorin 3A)
- UQCRB (ubiquinol-cytochrome c reductase binding protein)
- WSB1 (WD repeat and SOCS box containing 1)
- RPS2 (ribosomal protein S2)
- RACK1 (receptor for activated C kinase 1)
- RPL34 (ribosomal protein L34)
- RPL35 (ribosomal protein L35)
- S100A6 (S100 calcium binding protein A6)
- TIMP1 (TIMP metallopeptidase inhibitor 1)
- EIF1 (eukaryotic translation initiation factor 1)
- HSP90B1 (heat shock protein 90 beta family member 1)
- NAP1L1 (nucleosome assembly protein 1 like 1)
- RPL30 (ribosomal protein L30)
- CTSL (cathepsin L)
- RPL5 (ribosomal protein L5)
- RPL17-C18orf32 (RPL17-C18orf32 readthrough)
- SOX4 (SRY-box transcription factor 4)
- ATRX (ATRX chromatin remodeler)
- RPS21 (ribosomal protein S21)
- ERC2 (ELKS/RAB6-interacting/CAST family member 2)
- PITPNC1 (phosphatidylinositol transfer protein cytoplasmic 1)
- RPL27 (ribosomal protein L27)
- TOMM7 (translocase of outer mitochondrial membrane 7)
- RPS10 (ribosomal protein S10)
- TPM4 (tropomyosin 4)
- SLC39A8 (solute carrier family 39 member 8)
- SLC25A5 (solute carrier family 25 member 5)
- SCD (stearoyl-CoA desaturase)
- P3H2 (prolyl 3-hydroxylase 2)
- B2M (beta-2-microglobulin)
- RPS20 (ribosomal protein S20)
- IER3 (immediate early response 3)
- VDAC1 (voltage dependent anion channel 1)
- MAML3 (mastermind like transcriptional coactivator 3)
- MDM2 (MDM2 proto-oncogene)
- RPL10A (ribosomal protein L10a)
- ATP5F1E (ATP synthase F1 subunit epsilon)
- PLAUR (plasminogen activator, urokinase receptor)
- TMX4 (thioredoxin related transmembrane protein 4)
- RPL28 (ribosomal protein L28)
- BCAS3 (BCAS3 microtubule associated cell migration factor)
- ISG15 (ISG15 ubiquitin like modifier)
- ENO1 (enolase 1)
- RPS11 (ribosomal protein S11)
- RPLP0 (ribosomal protein lateral stalk subunit P0)
- RPS5 (ribosomal protein S5)
- EIF5B (eukaryotic translation initiation factor 5B)

Gene set: Tucatinib_NCI-H460
Tucatinib perturbation in NCI-H460 cell line (Tahoe Therapeutics)
